# Citalopram (hydrobromide)_NCI-H596

Organism: Homo sapiens
Source: Harmonizome dataset Tahoe Therapeutics Tahoe 100M Perturbation Atlas
Set type: drug perturbation
Association: gene-drug perturbation associations by differential expression of gene following drug perturbation
Measurement: gene expression by RNA-seq

Citalopram (hydrobromide) perturbation in NCI-H596 cell line (Tahoe Therapeutics)

Increased expression (69):
PTK2 PLCB1 AKAP13 HSPA5 EXT1 ELOVL5 GBE1 ALCAM NEDD4L NDRG1 EEF2 CERS6 TAX1BP1 TAF15 PLOD2 CD55 TXNRD1 KMT2C PABPC1 RERE FNDC3A RORA CDH11 ZC3HAV1 YWHAG
SRGAP1 HSP90B1 PGK1 AGAP1 P4HB TAS2R14 GDA ERO1A CTIF MYOF GMDS P4HA1 GRB10 MKLN1 COL8A1 HERC4 PDLIM5 HSPH1 CD109 PRKD3 PARD3 AKAP12 HNRNPU BBX CACNA2D3
PLEKHA5 TCF12 MARCHF7 TPT1 PRRC2C APP NPAS2 AOPEP SETD5 SRPK2 DST CDH13 ATP1B1 SPTBN1 SAMD4A SMAD3 PDE10A RABGEF1 FN1

Decreased expression (60):
- TMSB10 (thymosin beta 10)
- EGFR (epidermal growth factor receptor)
- PRKCA (protein kinase C alpha)
- ATP2B1 (ATPase plasma membrane Ca2+ transporting 1)
- GAPDH (glyceraldehyde-3-phosphate dehydrogenase)
- ARID2 (AT-rich interaction domain 2)
- VIM (vimentin)
- RPS6 (ribosomal protein S6)
- FNDC3B (fibronectin type III domain containing 3B)
- MAP4K4 (mitogen-activated protein kinase kinase kinase kinase 4)
- THSD4 (thrombospondin type 1 domain containing 4)
- COL6A3 (collagen type VI alpha 3 chain)
- PSD3 (pleckstrin and Sec7 domain containing 3)
- CD44 (CD44 molecule (IN blood group))
- LPP (LIM domain containing preferred translocation partner in lipoma)
- PDE4D (phosphodiesterase 4D)
- PDE3A (phosphodiesterase 3A)
- DPP10 (dipeptidyl peptidase like 10)
- MMAB (metabolism of cobalamin associated B)
- SLTM (SAFB like transcription modulator)
- LIMS1 (LIM zinc finger domain containing 1)
- PITPNC1 (phosphatidylinositol transfer protein cytoplasmic 1)
- ANKRD12 (ankyrin repeat domain 12)
- RBPJ (recombination signal binding protein for immunoglobulin kappa J region)
- PTMA (prothymosin alpha)
- KCNQ5 (potassium voltage-gated channel subfamily Q member 5)
- TRIO (trio Rho guanine nucleotide exchange factor)
- HNRNPA2B1 (heterogeneous nuclear ribonucleoprotein A2/B1)
- INHBA (inhibin subunit beta A)
- DCBLD2 (discoidin, CUB and LCCL domain containing 2)
- ITGA2 (integrin subunit alpha 2)
- MYO1E (myosin IE)
- SHANK2 (SH3 and multiple ankyrin repeat domains 2)
- NALF1 (NALCN channel auxiliary factor 1)
- FLNB (filamin B)
- ANXA2 (annexin A2)
- IMMP2L (inner mitochondrial membrane peptidase subunit 2)
- WSB1 (WD repeat and SOCS box containing 1)
- MAML3 (mastermind like transcriptional coactivator 3)
- IGF2 (insulin like growth factor 2)
- LMO7 (LIM domain 7)
- FMNL2 (formin like 2)
- DOCK4 (dedicator of cytokinesis 4)
- KDM2A (lysine demethylase 2A)
- DSCAM (DS cell adhesion molecule)
- HNRNPD (heterogeneous nuclear ribonucleoprotein D)
- MED13L (mediator complex subunit 13L)
- ASPH (aspartate beta-hydroxylase)
- COL6A1 (collagen type VI alpha 1 chain)
- ERRFI1 (ERBB receptor feedback inhibitor 1)
- ESYT2 (extended synaptotagmin 2)
- SLC2A13 (solute carrier family 2 member 13)
- NFAT5 (nuclear factor of activated T cells 5)
- GOLGA4 (golgin A4)
- JMJD1C (jumonji domain containing 1C)
- LAMB3 (laminin subunit beta 3)
- NUFIP2 (nuclear FMR1 interacting protein 2)
- EFNA5 (ephrin A5)
- NBEAL1 (neurobeachin like 1)
- HSP90AA1 (heat shock protein 90 alpha family class A member 1)
